Gene set: Pyridoxine (hydrochloride)_COLO 205
Species: Homo sapiens
Database: Harmonizome dataset Tahoe Therapeutics Tahoe 100M Perturbation Atlas
Description: Pyridoxine (hydrochloride) perturbation in COLO 205 cell line (Tahoe Therapeutics)
Set type: drug perturbation
Association: gene-drug perturbation associations by differential expression of gene following drug perturbation
Measurement: gene expression by RNA-seq

Increased expression (100):
- LMO7 (LIM domain 7)
- SPTBN1 (spectrin beta, non-erythrocytic 1)
- SNTB1 (syntrophin beta 1)
- RUNX1 (RUNX family transcription factor 1)
- SLC12A2 (solute carrier family 12 member 2)
- MYO1E (myosin IE)
- DNAJC15 (DnaJ heat shock protein family (Hsp40) member C15)
- ITGA6 (integrin subunit alpha 6)
- EZR (ezrin)
- MACC1 (MET transcriptional regulator MACC1)
- MUC13 (mucin 13, cell surface associated)
- LCN2 (lipocalin 2)
- DSPP (dentin sialophosphoprotein)
- ANXA2 (annexin A2)
- NCOA7 (nuclear receptor coactivator 7)
- CXCL8 (C-X-C motif chemokine ligand 8)
- SYNE2 (spectrin repeat containing nuclear envelope protein 2)
- STK24 (serine/threonine kinase 24)
- NAMPT (nicotinamide phosphoribosyltransferase)
- MYH9 (myosin heavy chain 9)
- GPRC5A (G protein-coupled receptor class C group 5 member A)
- ATP11A (ATPase phospholipid transporting 11A)
- INTS6 (integrator complex subunit 6)
- HSP90B1 (heat shock protein 90 beta family member 1)
- RNF43 (ring finger protein 43)
- NEBL (nebulette)
- MX1 (MX dynamin like GTPase 1)
- APP (amyloid beta precursor protein)
- ERN1 (endoplasmic reticulum to nucleus signaling 1)
- MAN1A1 (mannosidase alpha class 1A member 1)
- SIPA1L2 (signal induced proliferation associated 1 like 2)
- AREG (amphiregulin)
- MACF1 (microtubule actin crosslinking factor 1)
- ITGB1 (integrin subunit beta 1)
- CYP3A5 (cytochrome P450 family 3 subfamily A member 5)
- ST14 (ST14 transmembrane serine protease matriptase)
- SPATS2L (spermatogenesis associated serine rich 2 like)
- YAP1 (Yes1 associated transcriptional regulator)
- SPATA13 (spermatogenesis associated 13)
- SQSTM1 (sequestosome 1)
- FAT1 (FAT atypical cadherin 1)
- TNFAIP3 (TNF alpha induced protein 3)
- CALM2 (calmodulin 2)
- ERRFI1 (ERBB receptor feedback inhibitor 1)
- AOPEP (aminopeptidase O (putative))
- PLCB1 (phospholipase C beta 1)
- DST (dystonin)
- NKD1 (NKD inhibitor of Wnt signaling pathway 1)
- PRSS3 (serine protease 3)
- MEIS2 (Meis homeobox 2)
- CTBP2 (C-terminal binding protein 2)
- OAS1 (2'-5'-oligoadenylate synthetase 1)
- NFKBIZ (NFKB inhibitor zeta)
- ACTN4 (actinin alpha 4)
- TC2N (tandem C2 domains, nuclear)
- APLP2 (amyloid beta precursor like protein 2)
- HUWE1 (HECT, UBA and WWE domain containing E3 ubiquitin protein ligase 1)
- B4GALT5 (beta-1,4-galactosyltransferase 5)
- OAS3 (2'-5'-oligoadenylate synthetase 3)
- EPHB2 (EPH receptor B2)
- ARGLU1 (arginine and glutamate rich 1)
- PPP1R15A (protein phosphatase 1 regulatory subunit 15A)
- VCL (vinculin)
- TBC1D8 (TBC1 domain family member 8)
- DUSP16 (dual specificity phosphatase 16)
- HNRNPA2B1 (heterogeneous nuclear ribonucleoprotein A2/B1)
- SLC2A12 (solute carrier family 2 member 12)
- PTPRJ (protein tyrosine phosphatase receptor type J)
- MCL1 (MCL1 apoptosis regulator, BCL2 family member)
- PPP6R3 (protein phosphatase 6 regulatory subunit 3)
- ATP10B (ATPase phospholipid transporting 10B (putative))
- DPP4 (dipeptidyl peptidase 4)
- EFNB2 (ephrin B2)
- PARP14 (poly(ADP-ribose) polymerase family member 14)
- KIAA1217 (KIAA1217)
- TNFRSF21 (TNF receptor superfamily member 21)
- SERPINB1 (serpin family B member 1)
- KLF5 (KLF transcription factor 5)
- TPM4 (tropomyosin 4)
- DTX3L (deltex E3 ubiquitin ligase 3L)
- NCALD (neurocalcin delta)
- IFIT1 (interferon induced protein with tetratricopeptide repeats 1)
- NAALADL2 (N-acetylated alpha-linked acidic dipeptidase like 2)
- EFNA5 (ephrin A5)
- CAPRIN1 (cell cycle associated protein 1)
- CTTN (cortactin)
- HSP90AB1 (heat shock protein 90 alpha family class B member 1)
- SUSD1 (sushi domain containing 1)
- EHF (ETS homologous factor)
- ADD3 (adducin 3)
- IFIT2 (interferon induced protein with tetratricopeptide repeats 2)
- MYO5B (myosin VB)
- CCNL1 (cyclin L1)
- NPM1 (nucleophosmin 1)
- TRAPPC9 (trafficking protein particle complex subunit 9)
- IFIT3 (interferon induced protein with tetratricopeptide repeats 3)
- HNRNPU (heterogeneous nuclear ribonucleoprotein U)
- RDH10 (retinol dehydrogenase 10)
- EPS8 (EGFR pathway substrate 8, signaling adaptor)
- MUC20 (mucin 20, cell surface associated)

Decreased expression (100):
- B2M (beta-2-microglobulin)
- LYZ (lysozyme)
- ZMYND8 (zinc finger MYND-type containing 8)
- TPT1 (tumor protein, translationally-controlled 1)
- EPSTI1 (epithelial stromal interaction 1)
- N4BP2L2 (NEDD4 binding protein 2 like 2)
- EGR1 (early growth response 1)
- PERP (p53 apoptosis effector related to PMP22)
- ERBIN (erbb2 interacting protein)
- NPSR1 (neuropeptide S receptor 1)
- PTMA (prothymosin alpha)
- TXNIP (thioredoxin interacting protein)
- HLA-B (major histocompatibility complex, class I, B)
- BTBD9 (BTB domain containing 9)
- NDRG1 (N-myc downstream regulated 1)
- ERO1A (endoplasmic reticulum oxidoreductase 1 alpha)
- AHI1 (Abelson helper integration site 1)
- FNDC3B (fibronectin type III domain containing 3B)
- RPL35A (ribosomal protein L35a)
- RAB7A (RAB7A, member RAS oncogene family)
- ZFP36L1 (ZFP36 like 1 zinc finger CCCH-type)
- EGLN3 (egl-9 family hypoxia inducible factor 3)
- EFHD2 (EF-hand domain family member D2)
- STS (steroid sulfatase)
- IFI27 (interferon alpha inducible protein 27)
- P4HB (prolyl 4-hydroxylase subunit beta)
- TM4SF19 (transmembrane 4 L six family member 19)
- DSCAM (DS cell adhesion molecule)
- PGK1 (phosphoglycerate kinase 1)
- KRT19 (keratin 19)
- TMSB10 (thymosin beta 10)
- POTEF (POTE ankyrin domain family member F)
- LOC112694756 (uncharaterized LOC112694756)
- RHOBTB3 (Rho related BTB domain containing 3)
- PABPC1 (poly(A) binding protein cytoplasmic 1)
- NT5C3A (5'-nucleotidase, cytosolic IIIA)
- FTH1 (ferritin heavy chain 1)
- S100A6 (S100 calcium binding protein A6)
- HLA-A (major histocompatibility complex, class I, A)
- RPL34 (ribosomal protein L34)
- HMGB1 (high mobility group box 1)
- CSTPP1 (centriolar satellite-associated tubulin polyglutamylase complex regulator 1)
- ZNF292 (zinc finger protein 292)
- PHLDA1 (pleckstrin homology like domain family A member 1)
- LIMA1 (LIM domain and actin binding 1)
- FNIP1 (folliculin interacting protein 1)
- ZNF148 (zinc finger protein 148)
- PHF3 (PHD finger protein 3)
- CTSD (cathepsin D)
- ASH1L (ASH1 like histone lysine methyltransferase)
- GNPDA1 (glucosamine-6-phosphate deaminase 1)
- CPEB4 (cytoplasmic polyadenylation element binding protein 4)
- ANXA4 (annexin A4)
- PIAS1 (protein inhibitor of activated STAT 1)
- PKM (pyruvate kinase M1/2)
- LY6E (lymphocyte antigen 6 family member E)
- PLIN2 (perilipin 2)
- UBE2R2 (ubiquitin conjugating enzyme E2 R2)
- HCN1 (hyperpolarization activated cyclic nucleotide gated potassium channel 1)
- FTL (ferritin light chain)
- RNF149 (ring finger protein 149)
- UGCG (UDP-glucose ceramide glucosyltransferase)
- RBM25 (RNA binding motif protein 25)
- KLHL24 (kelch like family member 24)
- PLA2G2A (phospholipase A2 group IIA)
- PAN3 (poly(A) specific ribonuclease subunit PAN3)
- DIAPH1 (diaphanous related formin 1)
- S100A11 (S100 calcium binding protein A11)
- TAOK3 (TAO kinase 3)
- PTEN (phosphatase and tensin homolog)
- PDXDC1 (pyridoxal dependent decarboxylase domain containing 1)
- RPS24 (ribosomal protein S24)
- SLC38A1 (solute carrier family 38 member 1)
- RBPJ (recombination signal binding protein for immunoglobulin kappa J region)
- IFITM3 (interferon induced transmembrane protein 3)
- PMP22 (peripheral myelin protein 22)
- ATP5F1B (ATP synthase F1 subunit beta)
- ZNF395 (zinc finger protein 395)
- NCKAP5 (NCK associated protein 5)
- RPS19 (ribosomal protein S19)
- WASF2 (WASP family member 2)
- COPB2 (coat protein complex I subunit beta 2)
- UFM1 (ubiquitin fold modifier 1)
- HLA-C (major histocompatibility complex, class I, C)
- PPM1B (protein phosphatase, Mg2+/Mn2+ dependent 1B)
- GOLPH3L (golgi phosphoprotein 3 like)
- SERF2 (small EDRK-rich factor 2)
- LGALS3 (galectin 3)
- STAT1 (signal transducer and activator of transcription 1)
- RBCK1 (RANBP2-type and C3HC4-type zinc finger containing 1)
- DEK (DEK proto-oncogene)
- MPHOSPH8 (M-phase phosphoprotein 8)
- MMP7 (matrix metallopeptidase 7)
- NBR1 (NBR1 autophagy cargo receptor)
- IFI6 (interferon alpha inducible protein 6)
- GNAS (GNAS complex locus)
- EEPD1 (endonuclease/exonuclease/phosphatase family domain containing 1)
- SPINT2 (serine peptidase inhibitor, Kunitz type 2)
- MGAT5 (alpha-1,6-mannosylglycoprotein 6-beta-N-acetylglucosaminyltransferase)
- RPS23 (ribosomal protein S23)
